Organism: Homo sapiens
Source: Enrichr library LINCS L1000 Chem Pert
Set type: genes differentially expressed after treatment with a drug or compound
Resource: https://clue.io/

Up-regulated or higher (99):
- B3GNT3 (UDP-GlcNAc:betaGal beta-1,3-N-acetylglucosaminyltransferase 3)
- RGS5 (regulator of G protein signaling 5)
- SIKE1 (suppressor of IKBKE 1)
- SRC (SRC proto-oncogene, non-receptor tyrosine kinase)
- ZNHIT6 (zinc finger HIT-type containing 6)
- REEP4 (receptor accessory protein 4)
- ZZEF1 (zinc finger ZZ-type and EF-hand domain containing 1)
- ZNHIT3 (zinc finger HIT-type containing 3)
- PIGF (phosphatidylinositol glycan anchor biosynthesis class F)
- SRGN (serglycin)
- BNC2 (basonuclin zinc finger protein 2)
- DNAJB5 (DnaJ heat shock protein family (Hsp40) member B5)
- CD81 (CD81 molecule)
- DUSP26 (dual specificity phosphatase 26)
- NRSN2 (neurensin 2)
- PON1 (paraoxonase 1)
- BATF (basic leucine zipper ATF-like transcription factor)
- BRAP (BRCA1 associated protein)
- NPEPL1 (aminopeptidase like 1)
- NFX1 (nuclear transcription factor, X-box binding 1)
- IL1R2 (interleukin 1 receptor type 2)
- SPPL2B (signal peptide peptidase like 2B)
- RPA1 (replication protein A1)
- PKLR (pyruvate kinase L/R)
- RNASEH2A (ribonuclease H2 subunit A)
- ATXN10 (ataxin 10)
- IKBKE (inhibitor of nuclear factor kappa B kinase subunit epsilon)
- KRIT1 (KRIT1 ankyrin repeat containing)
- SQLE (squalene epoxidase)
- RHOV (ras homolog family member V)
- SRPK3 (SRSF protein kinase 3)
- SOX11 (SRY-box transcription factor 11)
- B3GALT1 (beta-1,3-galactosyltransferase 1)
- DICER1 (dicer 1, ribonuclease III)
- SERPINB3 (serpin family B member 3)
- PEA15 (proliferation and apoptosis adaptor protein 15)
- RPL31 (ribosomal protein L31)
- CEP135 (centrosomal protein 135)
- ZSCAN12 (zinc finger and SCAN domain containing 12)
- ZNF79 (zinc finger protein 79)
- PLSCR4 (phospholipid scramblase 4)
- SSTR3 (somatostatin receptor 3)
- PLXDC1 (plexin domain containing 1)
- SOD2 (superoxide dismutase 2)
- NAXD (NAD(P)HX dehydratase)
- DPY19L2P2 (DPY19L2 pseudogene 2)
- LHX1 (LIM homeobox 1)
- ZNHIT2 (zinc finger HIT-type containing 2)
- UBR7 (ubiquitin protein ligase E3 component n-recognin 7)
- ATP2C2 (ATPase secretory pathway Ca2+ transporting 2)
- CTTN (cortactin)
- NRTN (neurturin)
- POP5 (POP5 ribonuclease P/MRP subunit)
- SLC38A6 (solute carrier family 38 member 6)
- SPN (sialophorin)
- RPL18 (ribosomal protein L18)
- ARFRP1 (ARF related protein 1)
- BPESC1 (blepharophimosis, epicanthus inversus and ptosis candidate 1)
- PLXNA1 (plexin A1)
- RREB1 (ras responsive element binding protein 1)
- CD59 (CD59 molecule (CD59 blood group))
- POLR3F (RNA polymerase III subunit F)
- ZSCAN16 (zinc finger and SCAN domain containing 16)
- ANKRD12 (ankyrin repeat domain 12)
- SLC3A2 (solute carrier family 3 member 2)
- RIMS2 (regulating synaptic membrane exocytosis 2)
- DSG2 (desmoglein 2)
- DLGAP4 (DLG associated protein 4)
- PLSCR2 (phospholipid scramblase 2)
- ZNF787 (zinc finger protein 787)
- SLC22A1 (solute carrier family 22 member 1)
- IL1R1 (interleukin 1 receptor type 1)
- PLEKHH3 (pleckstrin homology, MyTH4 and FERM domain containing H3)
- ERLIN1 (ER lipid raft associated 1)
- ATP2B2 (ATPase plasma membrane Ca2+ transporting 2)
- DHRS2 (dehydrogenase/reductase 2)
- PLP1 (proteolipid protein 1)
- PODXL (podocalyxin like)
- GNG5 (G protein subunit gamma 5)
- PLS3 (plastin 3)
- SLC30A10 (solute carrier family 30 member 10)
- ATG3 (autophagy related 3)
- ERC2 (ELKS/RAB6-interacting/CAST family member 2)
- OPLAH (5-oxoprolinase, ATP-hydrolysing)
- SPINK2 (serine peptidase inhibitor Kazal type 2)
- ARHGAP28 (Rho GTPase activating protein 28)
- SLC29A1 (solute carrier family 29 member 1 (Augustine blood group))
- PLVAP (plasmalemma vesicle associated protein)
- ZNF783 (zinc finger protein 783)
- CDHR1 (cadherin related family member 1)
- AMZ2 (archaelysin family metallopeptidase 2)
- PLXNB1 (plexin B1)
- SLC38A7 (solute carrier family 38 member 7)
- CA12 (carbonic anhydrase 12)
- DDX60 (DExD/H-box helicase 60)
- NSUN5P1 (NSUN5 pseudogene 1)
- PODNL1 (podocan like 1)
- CDH17 (cadherin 17)
- RFPL2 (ret finger protein like 2)

Down-regulated or lower (36):
DNM1L, PPP2R5D, ZNF821, KLHL27, HNRNPA3, AFF1, EPS8, SLC1A4, ANGEL2, LINC00574, CBLB, HTR5A, TPSB2, CAPN9, IPPK, INF2, MOK, ELF5, NPBWR2, ING1, TBP, ITGB1BP1, PRDM5, TAF1D, COL4A3,
PLA2G2E, IL13RA1, RRP1B, ZXDB, CEP104, PGAM1, APOA1, NPRL3, PMP22, BCAR3, PPFIBP2

Gene set: CPC012 HCC515 6H-BRD-K59488055-10.0
